# trichostatin A-6784

Organism: Homo sapiens
Source: Harmonizome dataset CMAP Signatures of Differentially Expressed Genes for Small Molecules
Set type: small molecule perturbation
Association: gene-small molecule associations by differential expression of gene following small molecule perturbation
Measurement: gene expression by microarray

Increased expression (100):
- ACSBG1 (acyl-CoA synthetase bubblegum family member 1)
- ADD3 (adducin 3)
- ADM (adrenomedullin)
- AHNAK2 (AHNAK nucleoprotein 2)
- AHR (aryl hydrocarbon receptor)
- ALDOC (aldolase, fructose-bisphosphate C)
- ANG (angiogenin)
- ARMCX2 (armadillo repeat containing X-linked 2)
- CALCOCO1 (calcium binding and coiled-coil domain 1)
- CCDC28A (coiled-coil domain containing 28A)
- CDKN2D (cyclin dependent kinase inhibitor 2D)
- CEP112 (centrosomal protein 112)
- CLGN (calmegin)
- CORO1A (coronin 1A)
- CSRP2 (cysteine and glycine rich protein 2)
- CXADR (CXADR cell adhesion molecule)
- CXCR4 (C-X-C motif chemokine receptor 4)
- CYLD (CYLD lysine 63 deubiquitinase)
- CYP46A1 (cytochrome P450 family 46 subfamily A member 1)
- DHRS2 (dehydrogenase/reductase 2)
- DLX2 (distal-less homeobox 2)
- DNAJB4 (DnaJ heat shock protein family (Hsp40) member B4)
- DNAJC12 (DnaJ heat shock protein family (Hsp40) member C12)
- DNAJC6 (DnaJ heat shock protein family (Hsp40) member C6)
- EAF2 (ELL associated factor 2)
- EFNA3 (ephrin A3)
- EFNB3 (ephrin B3)
- ELOVL4 (ELOVL fatty acid elongase 4)
- EPOR (erythropoietin receptor)
- ETV5 (ETS variant transcription factor 5)
- FKBP1B (FKBP prolyl isomerase 1B)
- FSCN1 (fascin actin-bundling protein 1)
- FYN (FYN proto-oncogene, Src family tyrosine kinase)
- GABARAPL1 (GABA type A receptor associated protein like 1)
- GCHFR (GTP cyclohydrolase I feedback regulator)
- GEM (GTP binding protein overexpressed in skeletal muscle)
- GLRX (glutaredoxin)
- GMPR (guanosine monophosphate reductase)
- GPRC5B (G protein-coupled receptor class C group 5 member B)
- GRAMD1C (GRAM domain containing 1C)
- GRK5 (G protein-coupled receptor kinase 5)
- HEY1 (hes related family bHLH transcription factor with YRPW motif 1)
- HSD17B11 (hydroxysteroid 17-beta dehydrogenase 11)
- IFIT1 (interferon induced protein with tetratricopeptide repeats 1)
- ITPR1 (inositol 1,4,5-trisphosphate receptor type 1)
- KIF5C (kinesin family member 5C)
- KIFAP3 (kinesin associated protein 3)
- KLHL24 (kelch like family member 24)
- LIMA1 (LIM domain and actin binding 1)
- LYST (lysosomal trafficking regulator)
- MAP1B (microtubule associated protein 1B)
- MAPRE2 (microtubule associated protein RP/EB family member 2)
- MLF1 (myeloid leukemia factor 1)
- MMD (monocyte to macrophage differentiation associated)
- MXI1 (MAX interactor 1, dimerization protein)
- NEAT1 (nuclear paraspeckle assembly transcript 1)
- NES (nestin)
- NME7 (NME/NM23 family member 7)
- NXN (nucleoredoxin)
- NXPE3 (neurexophilin and PC-esterase domain family member 3)
- PADI3 (peptidyl arginine deiminase 3)
- PBXIP1 (PBX homeobox interacting protein 1)
- PDE4A (phosphodiesterase 4A)
- PGAP1 (post-GPI attachment to proteins inositol deacylase 1)
- PI4K2A (phosphatidylinositol 4-kinase type 2 alpha)
- PIK3CD (phosphatidylinositol-4,5-bisphosphate 3-kinase catalytic subunit delta)
- PRPH (peripherin)
- PSMB9 (proteasome 20S subunit beta 9)
- RAB29 (RAB29, member RAS oncogene family)
- RAI2 (retinoic acid induced 2)
- REEP1 (receptor accessory protein 1)
- RGL1 (ral guanine nucleotide dissociation stimulator like 1)
- RNFT1 (ring finger protein, transmembrane 1)
- RPS6KA5 (ribosomal protein S6 kinase A5)
- RTN2 (reticulon 2)
- RUNDC3B (RUN domain containing 3B)
- SAT1 (spermidine/spermine N1-acetyltransferase 1)
- SELENOP (selenoprotein P)
- SERPINB5 (serpin family B member 5)
- SERPINB9 (serpin family B member 9)
- SERPINI1 (serpin family I member 1)
- SH3GL3 (SH3 domain containing GRB2 like 3, endophilin A3)
- SHFL (shiftless antiviral inhibitor of ribosomal frameshifting)
- SIRT4 (sirtuin 4)
- SLCO4C1 (solute carrier organic anion transporter family member 4C1)
- ST3GAL5 (ST3 beta-galactoside alpha-2,3-sialyltransferase 5)
- STON1 (stonin 1)
- STXBP1 (syntaxin binding protein 1)
- SYT11 (synaptotagmin 11)
- TBXA2R (thromboxane A2 receptor)
- TRIM2 (tripartite motif containing 2)
- TUFT1 (tuftelin 1)
- TXNIP (thioredoxin interacting protein)
- ULBP2 (UL16 binding protein 2)
- WDR19 (WD repeat domain 19)
- WIPI1 (WD repeat domain, phosphoinositide interacting 1)
- ZCCHC24 (zinc finger CCHC-type containing 24)
- ZDHHC11 (zDHHC palmitoyltransferase 11)
- ZNF10 (zinc finger protein 10)
- ZNF204P (zinc finger protein 204, pseudogene)

Decreased expression (100):
SMPD2 STC2 TMEM268 YJU2 TOE1 SH2D4A TRMT2A TNS3 MCM9 FBXL15 DKK1 ESRP2 CTCF CISH FOXA1 RGS19 METTL8 WDR74 MNX1 LRFN4 ALKBH4 ARHGEF5 VRK2 ACVR2B UBXN8
ZNF692 SMG9 POGK ZMIZ1 PLK1 GTPBP6 PHLDA3 XBP1 NSMAF ZNF282 TMEM39B SMAGP SEMA4C RASGRP1 DOLPP1 MEPCE RBM23 RARS1 P2RY6 INHBB ZIC1 CCND1 SREK1 IRS1 PPRC1
SARS2 COIL ZNF480 EXOSC10 UBL4A GTF2IRD1 TSSC4 ZFHX3 ADNP ADRA2C BRINP3 ALOX12P2 FAAP24 NUAK1 NIPAL2 TLCD3A CBFA2T3 EGR3 GTF2I TRIB3 TRAF2 TSKU LY6G5C OSMR COA7
LY6D KAT2A SNUPN TRIM8 ZNHIT2 SPHK1 ZNF787 AP5S1 FJX1 AP4M1 SRSF4 DHRS3 GPR87 URGCP POLR3E FOSL1 GMEB2 NFIC KEAP1 SUV39H1 IRX5 ACKR3 LUC7L2 LMNB1 SFMBT1
